Set: A549 TRIAMCINOLONE ACETONIDE 1ΜM 24H
Species: Homo sapiens
Database: Enrichr library Sciplex Drug Perturbation Signatures 2025
Set type: genes differentially expressed after treatment with a drug or compound
Resource: https://jaspar.elixir.no/

Up-regulated or higher (498):
ABCC4, ABHD12, ABHD2, ABHD3, ABLIM2, ABTB2, ABTB3, ACACB, ACOT7, ACSL1, ACSL5, ACTG1, ACTN1, ADAM9, ADGRG6, ADGRL1, ADRA1B, ADRM1, AFF1, AHCYL2, AHNAK, AHNAK2, AKAP12, AKAP13, AKR1C2,
ALDH1A1, ALDH2, ALPK2, AMFR, ANGPTL4, ANKRD28, ANXA1, ANXA2, ANXA8L1, ARHGAP24, ARRB1, ARSD, ASAP1, ASL, ASXL2, ATAD1, ATF6, ATOH8, ATOSA, ATP10A, ATP1A4, ATP2A2, ATP2B4, ATP5MC3, ATP6V0E1,
ATP6V1A, ATP6V1C1, ATXN10, B4GALT1, B4GALT5, BBX, BCL2L11, BCL6, BFAR, BICDL1, BMERB1, BNC2, C1RL, C3, C5AR1, CADM1, CALD1, CALM1, CAMK1D, CAMKMT, CAPN2, CAV1, CCDC6, CCDC80, CCND1,
CCNI, CD109, CD151, CD38, CDA, CDC42BPB, CDC42EP3, CDH17, CDK13, CEBPD, CEMIP2, CEP70, CES2, CHCHD10, CHCHD3, CHKA, CHORDC1, CHPT1, CIB1, CIDEC, CISD1, CLASP1, CLEC16A, CLMN, CLMP,
COBLL1, COL4A3, COL4A4, COMMD1, COPA, COPE, COQ8B, CORO2A, COX4I1, COX6A1, COX8A, CPEB4, CPM, CST2, CTNNA3, CTNNB1, CTSD, CUEDC1, CUL4B, CYB5A, CYP4F3, DBT, DCAF12, DCAF6, DDIT4,
DDX1, DENND1B, DGKH, DHX33, DIAPH2, DLG1, DMWD, DNAJC15, DOCK4, DOCK9, DPYD, DSCAM, DSPP, DSTN, DUSP16, DYNC2I1, EEA1, EEF2K, EEPD1, EFNA5, EFR3A, EGFR, EIF3K, ELF3, ELMO1,
EMC4, EMC7, EMP1, EMP2, ENAH, ENO1, ENTPD6, EPB41L4A, ERGIC1, ERRFI1, ESYT2, EXOSC1, EXT2, EYA4, FAM193A, FARP1, FASN, FER, FGA, FGB, FGD4, FGD6, FGG, FKBP5, FLNB,
FOXO1, FOXO3, FOXP1, FRMD3, FSTL3, FTH1, FZR1, GALNT18, GCNT2, GDE1, GFOD1, GGNBP2, GIPC1, GLDC, GNPDA1, GOLPH3, GOT2, GPC6, GRAMD1A, GRAMD4, GREB1L, GRINA, GSN, GTF2I, GTF2IRD1,
H3-3B, HEATR5B, HECTD1, HECTD4, HELZ, HERC1, HGD, HIPK2, HMGCS1, HNRNPC, HPCAL1, HPGD, HRNR, HSD11B2, HSPA5, HSPB1, IDH1, IDI1, IFNGR1, IGF2BP1, IGF2R, IGFBP4, IL18, IL6R, ILRUN,
IPMK, IQGAP2, ITGA3, ITGB1BP1, ITGB4, ITPA, ITPR2, JAK1, JAK2, JTB, KAT2B, KCNK1, KIAA0232, KIAA0319L, KIAA1671, KITLG, KLHL29, KMT2C, KRT18, KRT7, KRT8, KRT81, LAMA5, LDLRAD3, LEPROT,
LHFPL2, LLGL2, LRRC23, LRRFIP1, LTBR, LURAP1L, LUZP1, MAGT1, MAMLD1, MANBA, MAOA, MAP3K13, MAP3K9, MAP4, MAP7D1, MBNL1, MBNL2, MBOAT2, MCPH1, MCTS1, MEGF9, MFGE8, MFN2, MGLL, MGST1,
MLLT10, MMAB, MMP24, MPRIP, MROH1, MRTFA, MSN, MT1X, MT2A, MTPAP, MUSK, MVP, MYEOV, MYO9A, NDFIP1, NDRG1, NEBL, NEDD4, NFIA, NHSL3, NNMT, NPEPPS, NRCAM, NSMCE2, NUAK2,
NUCB1, NUDT19, NUDT5, ODR4, OPA3, OPN3, OTULINL, P3H2, PACSIN2, PCDH9, PCLO, PCSK6, PDE4D, PDK4, PDLIM1, PDXK, PHF20, PHLDB2, PIAS1, PIK3C2A, PLCB4, PLCE1, PLD3, PLEC, PLEKHA2,
PLEKHA7, PLIN3, PLPP1, PLXNA2, PNN, PON2, POTEF, POU5F1, PPA1, PPA2, PPARGC1B, PPL, PPTC7, PRDX5, PRKAA1, PRKAG2, PROCR, PSMB7, PSMD5, PTK2, PTK2B, PTPRK, PTPRM, PTPRN2, PXDN,
PYGB, QKI, RAB11FIP1, RAB22A, RAB35, RALGAPB, RBM19, RBM20, RCL1, RDX, RHOBTB2, RIOK3, RNF145, RNF157, RPL19, RPL29, RPL8, RPS13, RPS21, RPS27A, RTN4, RUSC2, RYK, S100A10, S100P,
SAMD8, SCN9A, SCNN1A, SCNN1B, SDHB, SDK2, SEMA3C, SERINC3, SERPINA2, SERPINA3, SERPINE1, SFTPA2, SGPP2, SH3BGRL, SH3KBP1, SHMT1, SHROOM3, SHTN1, SIK3, SIRT2, SLC12A6, SLC22A3, SLC26A2, SLC2A14, SLC38A1,
SLC45A4, SLC7A7, SLPI, SMARCA5, SMIM29, SMIM44, SNX17, SNX6, SNX8, SOS1, SPECC1, SRGAP1, SRGN, SRSF10, SRSF4, ST3GAL1, ST3GAL5, STARD13, STAT1, STAT3, STAT6, STIM1, STK39, STOM, STRA6,
STXBP5, SUPT5H, SYBU, TACC1, TAF1D, TANC1, TASOR2, TBC1D1, TBC1D2B, TBC1D8, TCF25, TFCP2L1, TFDP2, TGFBR1, TGM2, THBS1, THRAP3, TLE1, TLN1, TMEM106B, TMEM117, TMEM164, TMEM43, TMSB10, TNFRSF1A,
TNRC6B, TNS1, TNS3, TNS4, TOM1L2, TOP6BL, TP53I3, TRAM1, TRAPPC6A, TRIB3, TRIO, TSC22D1, TSC22D3, TSKU, TTC3, TTC7A, TUT4, UBAP1, UBC, UBE2E2, UBE2G2, UBR2, ULK2, UQCR11, UQCRC2,
USP15, USP9X, UST, VDAC2, VEZT, VPS13D, VPS53, VSTM2L, WASHC5, WDR72, WNK1, WSB1, WWC1, WWTR1, ZBTB16, ZBTB20, ZBTB38, ZC3H12C, ZDHHC13, ZHX3, ZMYM2, ZNF217, ZNF394

Down-regulated or lower (500):
FILIP1, PTPN12, EDN1, PTMS, GCNT3, NTN4, TOP2A, FCHSD2, GMDS, SETX, USP53, DNAJC22, AATF, ATAD5, IGSF1, TRIM37, PPP4R3A, POLK, BCAS3, PTPRF, CKAP4, TMOD3, SRPK2, IGF1R, VCAN,
RFWD3, AKR1C3, XPO1, PRDX1, ARHGAP42, TBL1X, ETFA, CKAP5, LRP6, MBD5, CSE1L, RPS6KA3, NCAPG2, MUC5AC, EXT1, PHGDH, MUC5B, PUM2, STAG2, RPS18, LRMDA, ARHGAP35, SIPA1L3, PRR11, ZC3H3,
PKN2, NR6A1, RAI1, CNTNAP3B, NPAS2, RICTOR, POLR2L, ABCC1, CENPF, FNDC3B, FANCI, TBCD, FDPS, KPNA4, ALDH3A1, INPP4B, CEP128, MAP3K21, SNRPD2, LIMD1, RHPN2, ETNK1, AUTS2, FRMD5, UBE2D2,
DPY19L1, PAPOLA, FANCL, AKR1B1, TNFRSF10B, PEAK1, ATP2B1, PCED1B, CCT4, PHIP, THADA, DOCK5, CYRIB, SP3, FAF1, WDR62, PRTG, SND1, FDFT1, KIF14, MIS18BP1, PDE4B, EXOC6B, SLC25A2, SNAP25,
CFH, GEN1, PDIA6, XIAP, UBAC2, MLEC, CYP2S1, TJP1, SPATS2, FN1, TPD52, SMURF2, STK32B, MB21D2, POLA1, FSTL4, LTBP1, PRRC2B, LRP8, RFX7, UBE3C, LTBP4, MCU, COP1, DOCK10,
ASH1L, ARHGAP5, SMG6, LRIF1, TRAPPC9, PHPT1, HERC4, NFATC2IP, CEACAM6, MKI67, NFAT5, ERC2, TNPO1, TICRR, PDE1C, TUBA1C, GPX2, DENND1A, MED13L, RPLP1, EHBP1, DENND4A, NRG1, CACNA2D1, ETV6,
GULP1, AAK1, TESC, SLC1A5, RPS2, SLC12A2, AVL9, TCF7L2, KDM3B, FLVCR1, SNTB2, MPG, BRCA1, EPS8, HSPD1, CLDN2, CTBP2, RBM26, CDC27, TUBA1B, DOCK1, SETBP1, NQO1, CLASP2, SLTM,
PALLD, IGF2BP3, NHSL1, CUX1, GTSE1, NUP107, TM4SF4, ANXA4, S100A4, PRELID2, PPP6R3, NOSTRIN, KIAA0319, MAP3K14, GSE1, VMP1, HIP1, AKR1B10, PMEPA1, RPL15, LARGE1, GPHN, PDE8A, ACACA, RBM47,
RPL13A, ELF2, HSP90AA1, SQSTM1, CALU, BICD1, GBE1, AGO2, LGR4, ATRX, ZNF609, CLU, ZFR, UBXN2A, CDK6, SLC23A1, SRRM2, SNX4, PKM, TMTC2, FTO, PRICKLE2, CEP112, AP1S3, GPRC5A,
CELSR1, ABCC3, ABCC2, SH3PXD2A, ASPH, NRF1, RHOBTB1, KIF13A, LYRM4, MDM2, TPT1, MYADM, ASPM, TUBGCP5, PDLIM5, LRP5, ATE1, PCBD2, SHLD1, PLCH1, RRP1B, AGR2, NCOA2, IMMP2L, CMSS1,
KDM2A, PCDHB16, USP3, SYT1, PPP3CA, CA12, TGIF1, GLYR1, PHC3, CDK5RAP2, ATL2, LPP, EBF1, CD44, MSH2, HNRNPU, HDLBP, DHX57, DTL, KNL1, SLC7A11, UBASH3B, CPLX2, NUCKS1, AHI1,
BRAF, HNRNPUL1, PA2G4, CFAP44, RBPMS, YWHAE, EPHX1, SLC4A7, RNF19A, GPCPD1, ZSWIM6, PDE7B, TTC19, PBX1, PTGR1, TNRC18, ARID2, AKT3, CNNM2, RNF213, ECT2, FBXO17, KIFC3, MYO10, MAP7,
DGKD, AOPEP, PRKCA, CSTPP1, RTN3, GABRB3, TP63, RBFOX3, UBN1, SLC39A11, NCEH1, MED13, DNM1, NBEA, GCLM, CYP24A1, BASP1, ASAP2, CDKAL1, PUS7, RAD51B, DNAJC1, TUBB, UACA, PABPC1,
FTL, SH3D19, CENPE, ARHGAP26, GNB1, NUP153, FAM107B, PLD5, EML4, RERE, IRS2, P3H4, JUP, ADIPOR2, ROCK2, GPRIN3, PDIA3, FADS2, BOD1L1, ITGB5, NOP58, HNRNPL, NSD1, MYO9B, PCSK5,
TTC28, EGLN1, PLS1, PHACTR4, CPT1A, CNTN1, ERC1, PKP4, ARL4C, R3HDM1, CRTC3, DIAPH3, CLIP2, SH3RF1, HSP90B1, DST, MYO1E, ARPC2, SNRNP200, PLCB1, MAST2, GALNT15, PRKAA2, FRAS1, TXNRD1,
RPS8, MAML3, LRRFIP2, ACBD6, LRPPRC, AP2B1, NUP98, QRICH1, BMPR1B, IPO7, SLC22A23, QSER1, BIRC6, BRIP1, MAP3K20, SPIDR, CYB5B, PPP1R12A, AGAP1, FGFR1, EVA1C, CRLF3, BCAS1, JMJD1C, TBC1D4,
LITAF, CRK, DHDDS, LPGAT1, HECW1, KANSL1, IPO9, PDE10A, CD63, SETD2, ARL15, IGSF11, UBTF, DYNC1H1, PPIG, PRAG1, MKLN1, CNTNAP3, GFPT1, IGFBP3, PRKD2, PARN, TRPM7, LRP10, EXOC6,
THSD4, KIF4A, MBTD1, BPTF, GAPDH, PLA2G4A, PARD3, CSNK2A2, APP, CSGALNACT1, UBL4A, EIF4B, KIF18B, GLG1, SAE1, PRKDC, MORC4, IQGAP1, UNK, ATM, DENND5B, PSIP1, MYOF, PTBP3, TKT,
ZRANB3, SMC6, RPS11, ST6GAL2, GRAMD1B, RPRD2, TM4SF20, PLEKHA5, CENPP, TMPRSS4, NHS, TUBD1, CMIP, RNASE12, NFATC3, NCAPD2, TACC2, COBL, MICU1, P4HB, UBE2K, WWOX, CBX5, MCM8, CHD3,
SYNE2, NFE2L2, RBL1, HNRNPD, DNA2, FOSL1, EFTUD2, VPS8, BSG, SMAD3, GSR, RBBP8, GOLM2, TPX2, MORF4L1, ZFHX3, RAB10, FCGBP, FUS, MTUS1, KYNU, RPL23, RTTN, SBNO1, PLEKHH2
